Organism: Homo sapiens
Source: Harmonizome dataset Carcinogenome Chemical Perturbation Carcinogenicity Signatures
Set type: small molecule perturbation
Association: gene-small molecule perturbation associations by differential expression of gene following small molecule perturbation
Measurement: gene expression by L1000 assay

Increased expression (17):
CHMP6, BACE2, INPP4B, STIMATE, ABCC5, GSTZ1, MOK, RAB21, SFTPB, CYCS, CHN1, HLA-DRA, KCNK1, STK10, LCN2, CASP2, MCM3

Decreased expression (15):
ZNF586 IARS2 ST6GALNAC2 CCNB2 THAP11 LRPAP1 ZDHHC6 LDHD TLCD3A PLEKHJ1 MAPK13 EIF5 PSRC1 ID2 TLR4

Set: CRCGN014_HEPG2_24H:K20
cupferron 39.8 um perturbation at 24 h in HEPG2 (Carcinogenome)
